CLOCK
Homo sapiens, Harmonizome dataset LINCS L1000 CMAP CRISPR Knockout Consensus Signatures

clock circadian regulator. The protein encoded by this gene plays a central role in the regulation of circadian rhythms. The protein encodes a transcription factor of the basic helix-loop-helix (bHLH) family and contains DNA binding histone acetyltransferase activity. The encoded protein forms a heterodimer with ARNTL (BMAL1) that binds E-box enhancer elements upstream of Period (PER1, PER2, PER3) and Cryptochrome (CRY1, CRY2) genes and activates transcription of these genes. PER and CRY proteins heterodimerize and repress their own transcription by interacting in a feedback loop with CLOCK/ARNTL complexes. Polymorphisms in this gene may be associated with behavioral changes in certain populations and with obesity and metabolic syndrome. Alternative splicing results in multiple transcript variants. [provided by RefSeq, Jan 2014] (NCBI Entrez Gene Database, 9575)

Link: https://ncbi.nlm.nih.gov/gene/9575
Set type: gene perturbation
Association: gene-gene associations by differential expression of gene A following perturbation of gene B
Measurement: gene expression by L1000 assay

Increased expression (250):
SNAP25, CASP2, HSPB1, SYT1, CFD, TXLNA, COQ8A, RPS4Y1, FAM171A1, PAN2, TXNIP, PSIP1, PLOD2, CARMIL1, RARRES1, INSR, ZNF721, NFIB, ACKR3, PFKL, MT1G, TUBB6, REG1A, IKZF1, LSM5,
ZMYND8, BRCA1, SLC12A2, FKBP5, RPS27L, EIF5A, PLA2G2A, ADIRF, KANK1, JPT2, INA, CAV1, ADCY1, SORBS1, PCDH9, ZNF160, NNMT, AOPEP, GNG11, SLC20A1, HNRNPL, PROM1, HSPA2, HELLS, ARHGAP29,
MT1H, ACSL1, LUC7L3, SYBU, DEFB1, HSPA1A, ASS1, PTK2, AXL, EIF2S3, PLIN2, MT1HL1, C6orf62, MT1F, EPS8, ADH1B, RBM26, PDGFA, SHCBP1, PNN, CTBP2, FGFR1, KLF6, CNN1, SPOCK1,
RELN, MT1E, MT1X, BRD8, GOLGA8A, DCBLD2, RAB13, BTG3, SNRNP70, DKK1, PHF20, MT1M, UBAP2, CCNA2, UGT2B15, CDC42SE1, LIMS1, HAL, GPX2, CRYBG3, GNE, FERMT2, TFPI2, TBC1D15, STK10,
NPTX2, BTF3P11, TCF7, MBD1, FAM111A, AKAP12, MECOM, CXCL5, ADGRA3, HAUS2, AGPAT5, LGALS4, PLCB4, FOSB, CXADR, ZFC3H1, RND3, PNISR, NVL, CNPY3, ATP2B2, TNFRSF10B, REG3A, OPHN1, PDCD4,
LRP4, CLU, TPM2, ADAMTS1, DKFZP586I1420, NAV2, ERAP2, KCTD14, NOP56, F3, CCL21, PLIN1, JAK2, LRRFIP1, DIP2A, ORC6, ZBTB18, LITAF, PRR11, BMP4, HNRNPH1, CROCCP2, ITPR3, NRXN3, NFAT5,
MCM2, RBBP4, IL1R1, MAN1A1, ALDH1A1, AOC3, RCAN1, RANBP6, SCML2, SRSF10, DST, ITIH5, BBX, CXCL2, ACKR1, AUP1, HLA-DOB, NSFL1C, CEPT1, F2RL1, TNC, CNNM3, SFPQ, SREK1, MFSD11,
AKR1C1, NOTCH2NLA, DCLRE1C, OGA, MID1, CYP1A2, BATF, CTNNB1, DEK, CYP2E1, TRIOBP, RBM39, PABPC3, VSNL1, EPCAM, SLCO3A1, ELF3, C14orf132, FBXW12, DUSP1, CCP110, PUM3, ATF3, ELOVL2, GARS1,
FHL1, POLR1B, MT2A, DNAJC6, MYRF, LOXL2, NMNAT2, NUP214, RNASET2, PTBP2, CCND1, MYO5C, CYFIP2, NCAPG, SEC61A1, TMX4, BHMT, SOD1, EIF5B, DENND4C, AKR1C2, WSB1, SAMD4A, DMTF1, CAV2,
PDLIM4, BRD2, MKNK2, ZC3H11A, SERPINF1, HOXB7, CHD1, FUBP1, PRB4, STT3A, CELF1, PRR4, HMOX1, OLFM1, ACTG2, CD4, HNRNPA1, UBQLN4, THOC1, NHS, CR2, MTUS1, NUDC, SEMA3F, ETNPPL

Decreased expression (250):
ADO, HOPX, LTF, EGR2, CDC20, AZGP1, FABP7, SERPINE2, DLK1, CEACAM6, PLBD1, HNMT, NUDT9, LUM, SPRED2, CRABP2, IL32, GSTA4, CHI3L1, RTN2, GSTT1, NES, RGCC, TACSTD2, FXYD3,
SLC4A4, CXCL10, NFATC3, CA2, FABP4, SMYD3, CLCA2, BEX4, SSBP2, HBD, SERPINB5, ALDH7A1, COL3A1, MAP7, TM4SF1, SFRP4, ANOS1, TTN, LGALS1, AQP3, ALOX5AP, SPTSSA, FOLR1, MB, PDZK1IP1,
IFIT1, JCHAIN, PEA15, DENND1B, MAF, IMPA2, FABP5, ID4, SPINK2, CLC, MPO, PDGFRA, AGT, RFTN1, PEG3, MALL, TARP, LDB2, SLC6A8, TMEM158, RASGRP1, PTPRE, CLIC3, TAX1BP3, SUB1,
NHERF1, NRBF2, LYPD3, MSMO1, LAMP3, MFAP2, S100A12, PRDX2, PDZK1, TNNT1, CDS1, CDC25B, TGFB1, XIC, ITGAM, DCN, BLVRB, PLAT, PSMD10, MSMB, HPGD, SERPINB4, BBOX1, PCCB, S100A9,
ATXN1, ITGA6, OLFML2A, NUCB1, FMOD, TCTA, FGFR3, RHOBTB3, GJA1, NDFIP1, ARMCX2, G6PD, BEX3, TMEM267, MEX3D, TLE4, FMO1, PRG2, NIBAN1, LAPTM4B, SLC7A7, STC2, ABLIM1, TNNC1, CX3CR1,
PDE4A, KRT15, CLEC11A, PKM, GSTA1, CSRP3, ARHGDIB, FKBP1B, GM2A, ISG15, KRT6A, GASK1B, SLC39A6, CAPG, MXRA7, TMSB15A, SLC2A10, SGK1, AHSP, POSTN, SOX11, GNLY, ARMCX1, DEFA4, MAN2A1,
EEF1A2, PRSS8, MYH3, TCF21, STXBP2, ABCC5, JPT1, RPRD1A, ST6GALNAC5, CDA, LY96, IFI27, DDX60, TYMP, GATA3, BPI, CD74, STAT3, PTN, MEST, LIMCH1, NCOA4, ITM2A, TAGLN2, PTHLH,
C1QA, SNAI2, CLDN7, PHLDA2, HMGCS1, PSTPIP2, ID3, WDR7, CTSH, S100A8, ITGB6, RNF19B, ITGAE, LIMA1, KRT16, CLEC7A, PHACTR2, WNT5A, FGL2, ARHGEF3, DKK2, MAGED2, CST7, SIRT3, CLCN3,
SPINK5, CREB1, GLRX5, CYP4B1, SCPEP1, TCF4, MYL4, AHCYL2, LY6D, METRN, SLC44A4, XCL1, NDN, KLK11, FCER1A, CCL4, GPD1L, HLA-C, GSDME, POLR2L, CHKB, CD52, EPAS1, APOA1, ITGB2,
S100P, EGFL6, SPRY1, ACP5, SGMS1, RNASE1, ARID4A, TOX3, C1QB, SH3BGRL, TTYH1, TNNI1, SLC2A1, SNX7, AFP, GNAS, OSBPL1A, HNRNPH2, RAB33A, CEACAM8, LGALS2, SERPINB3, WWC2, GREB1, RALB
